LJP006 HCC515 24H-XMD-1150-10
Homo sapiens, Enrichr library LINCS L1000 Chem Pert

Set type: genes differentially expressed after treatment with a drug or compound
Resource: https://clue.io/

Up-regulated or higher (75):
APBB2 FGFR3 MAF CYTL1 RCBTB2 KCNK1 ME1 H2BC5 SQLE MYH10 SC5D TMT1A H3C10 H2BC7 CYFIP2 H2BC6 H2BC8 NPTX2 DAAM1 G6PD PIK3R3 H4C8 FZD7 H2BC9 H2BC21
ALDOC ADCY9 MAP1A DHCR7 CPNE3 MAGED1 HMGCS1 NQO1 EPHX1 TIPARP H2AC6 STXBP1 MSMO1 IDI1 KIF5C HMGCR GPNMB SLC1A1 DHCR24 ABAT TRIM33 LSS FDFT1 ALCAM LPIN1
SLC37A4 CD81 CEACAM6 H1-2 H2BC12L ALDH6A1 CSTB TXNIP ATP2B1 ADRB2 NEBL INSIG1 DSP CDH1 H2BC12 ALOX5 MAOA C3AR1 ASMTL TSPAN13 ACSL1 TBX2 HMOX1 SCD RETREG1

Down-regulated or lower (96):
- TMEM109 (transmembrane protein 109)
- KRT81 (keratin 81)
- DES (desmin)
- TEAD4 (TEA domain transcription factor 4)
- TPM4 (tropomyosin 4)
- POLE3 (DNA polymerase epsilon 3, accessory subunit)
- PON2 (paraoxonase 2)
- LOC388796
- MAPK13 (mitogen-activated protein kinase 13)
- MCM2 (minichromosome maintenance complex component 2)
- PLAC8 (placenta associated 8)
- TRIM14 (tripartite motif containing 14)
- IL32 (interleukin 32)
- H2AZ1 (H2A.Z variant histone 1)
- FOSL1 (FOS like 1, AP-1 transcription factor subunit)
- CXCL1 (C-X-C motif chemokine ligand 1)
- PCLAF (PCNA clamp associated factor)
- CXCL14 (C-X-C motif chemokine ligand 14)
- TNFAIP2 (TNF alpha induced protein 2)
- SLC7A1 (solute carrier family 7 member 1)
- MYC (MYC proto-oncogene, bHLH transcription factor)
- CAMK2N1 (calcium/calmodulin dependent protein kinase II inhibitor 1)
- MAFF (MAF bZIP transcription factor F)
- COL3A1 (collagen type III alpha 1 chain)
- UBE2E3 (ubiquitin conjugating enzyme E2 E3)
- MCM3 (minichromosome maintenance complex component 3)
- PIK3C2B (phosphatidylinositol-4-phosphate 3-kinase catalytic subunit type 2 beta)
- RPL10 (ribosomal protein L10)
- LUM (lumican)
- PLPP2 (phospholipid phosphatase 2)
- RPS5 (ribosomal protein S5)
- FJX1 (four-jointed box kinase 1)
- ATG3 (autophagy related 3)
- TM4SF1 (transmembrane 4 L six family member 1)
- DDB2 (damage specific DNA binding protein 2)
- LYZ (lysozyme)
- DTL (denticleless E3 ubiquitin protein ligase adapter)
- IL1RAP (interleukin 1 receptor accessory protein)
- SGCE (sarcoglycan epsilon)
- POSTN (periostin)
- ZWINT (ZW10 interacting kinetochore protein)
- GGH (gamma-glutamyl hydrolase)
- KRT7 (keratin 7)
- CXCL8 (C-X-C motif chemokine ligand 8)
- MMP7 (matrix metallopeptidase 7)
- SMAD1 (SMAD family member 1)
- SYNM (synemin)
- HOXA5 (homeobox A5)
- MUC16 (mucin 16, cell surface associated)
- ALDH3A1 (aldehyde dehydrogenase 3 family member A1)
- PRELID3B (PRELI domain containing 3B)
- TNIP1 (TNFAIP3 interacting protein 1)
- IGL (immunoglobulin lambda locus)
- KRT23 (keratin 23)
- CYB561 (cytochrome b561)
- NNMT (nicotinamide N-methyltransferase)
- PLOD2 (procollagen-lysine,2-oxoglutarate 5-dioxygenase 2)
- TPM2 (tropomyosin 2)
- COL4A2 (collagen type IV alpha 2 chain)
- PRPF4 (pre-mRNA splicing tri-snRNP complex factor PRPF4)
- HOXB7 (homeobox B7)
- IGFBP4 (insulin like growth factor binding protein 4)
- TNFAIP3 (TNF alpha induced protein 3)
- ACTN1 (actinin alpha 1)
- IGFBP3 (insulin like growth factor binding protein 3)
- CCL20 (C-C motif chemokine ligand 20)
- CD200 (CD200 molecule)
- ECT2 (epithelial cell transforming 2)
- CXCL5 (C-X-C motif chemokine ligand 5)
- CD44 (CD44 molecule (IN blood group))
- SHCBP1 (SHC binding and spindle associated 1)
- CCL2 (C-C motif chemokine ligand 2)
- EIF2S2 (eukaryotic translation initiation factor 2 subunit beta)
- TFPI2 (tissue factor pathway inhibitor 2)
- MCM6 (minichromosome maintenance complex component 6)
- TCEAL9 (transcription elongation factor A like 9)
- COL4A1 (collagen type IV alpha 1 chain)
- ALDH7A1 (aldehyde dehydrogenase 7 family member A1)
- HNRNPDL (heterogeneous nuclear ribonucleoprotein D like)
- SPATS2L (spermatogenesis associated serine rich 2 like)
- TOP2A (DNA topoisomerase II alpha)
- UCK2 (uridine-cytidine kinase 2)
- RRM2 (ribonucleotide reductase regulatory subunit M2)
- RAD51AP1 (RAD51 associated protein 1)
- CDK1 (cyclin dependent kinase 1)
- HOXB6 (homeobox B6)
- PPIF (peptidylprolyl isomerase F)
- MRPS16 (mitochondrial ribosomal protein S16)
- SHB (SH2 domain containing adaptor protein B)
- IL6 (interleukin 6)
- IFRD2 (interferon related developmental regulator 2)
- SOD2 (superoxide dismutase 2)
- KRT18 (keratin 18)
- IGFBP2 (insulin like growth factor binding protein 2)
- GINS1 (GINS complex subunit 1)
- DNAJC9 (DnaJ heat shock protein family (Hsp40) member C9)
